Gene set: Methyl aminolevulinate (hydrochloride)_A549
Species: Homo sapiens
Database: Harmonizome dataset Tahoe Therapeutics Tahoe 100M Perturbation Atlas
Description: Methyl aminolevulinate (hydrochloride) perturbation in A549 cell line (Tahoe Therapeutics)
Set type: drug perturbation
Association: gene-drug perturbation associations by differential expression of gene following drug perturbation
Measurement: gene expression by RNA-seq

Increased expression (100):
- ITGB1 (integrin subunit beta 1)
- SMAD3 (SMAD family member 3)
- SPTBN1 (spectrin beta, non-erythrocytic 1)
- AKAP12 (A-kinase anchoring protein 12)
- GRB10 (growth factor receptor bound protein 10)
- FNDC3B (fibronectin type III domain containing 3B)
- VMP1 (vacuole membrane protein 1)
- ECT2 (epithelial cell transforming 2)
- MYH9 (myosin heavy chain 9)
- PDE10A (phosphodiesterase 10A)
- ABTB2 (ankyrin repeat and BTB domain containing 2)
- FLNB (filamin B)
- MSN (moesin)
- ANKRD11 (ankyrin repeat domain 11)
- GBE1 (1,4-alpha-glucan branching enzyme 1)
- USP47 (ubiquitin specific peptidase 47)
- DGKD (diacylglycerol kinase delta)
- DCBLD2 (discoidin, CUB and LCCL domain containing 2)
- VCL (vinculin)
- FMNL2 (formin like 2)
- NRIP1 (nuclear receptor interacting protein 1)
- ADAM9 (ADAM metallopeptidase domain 9)
- FTH1 (ferritin heavy chain 1)
- NUP58 (nucleoporin 58)
- PTPRJ (protein tyrosine phosphatase receptor type J)
- SRRM2 (serine/arginine repetitive matrix 2)
- PDLIM5 (PDZ and LIM domain 5)
- CRIM1 (cysteine rich transmembrane BMP regulator 1)
- SPAG9 (sperm associated antigen 9)
- ARHGAP26 (Rho GTPase activating protein 26)
- KLF7 (KLF transcription factor 7)
- TBC1D8 (TBC1 domain family member 8)
- EEF2 (eukaryotic translation elongation factor 2)
- PRRC2C (proline rich coiled-coil 2C)
- HIF1A (hypoxia inducible factor 1 subunit alpha)
- RICTOR (RPTOR independent companion of MTOR complex 2)
- SETD5 (SET domain containing 5)
- TPM1 (tropomyosin 1)
- PLOD2 (procollagen-lysine,2-oxoglutarate 5-dioxygenase 2)
- DSCAM (DS cell adhesion molecule)
- RNF145 (ring finger protein 145)
- VEGFA (vascular endothelial growth factor A)
- CD44 (CD44 molecule (IN blood group))
- AKAP13 (A-kinase anchoring protein 13)
- TRIO (trio Rho guanine nucleotide exchange factor)
- ELL2 (elongation factor for RNA polymerase II 2)
- PDE8A (phosphodiesterase 8A)
- HSP90AA1 (heat shock protein 90 alpha family class A member 1)
- TNIP1 (TNFAIP3 interacting protein 1)
- FGD6 (FYVE, RhoGEF and PH domain containing 6)
- AGFG1 (ArfGAP with FG repeats 1)
- NAV2 (neuron navigator 2)
- PCM1 (pericentriolar material 1)
- ITPRID2 (ITPR interacting domain containing 2)
- HIVEP2 (HIVEP zinc finger 2)
- TFPI (tissue factor pathway inhibitor)
- HSP90AB1 (heat shock protein 90 alpha family class B member 1)
- CCNL1 (cyclin L1)
- CHD1 (chromodomain helicase DNA binding protein 1)
- ACTR3 (actin related protein 3)
- HELZ (helicase with zinc finger)
- PTPN12 (protein tyrosine phosphatase non-receptor type 12)
- RTN4 (reticulon 4)
- EEF1A1 (eukaryotic translation elongation factor 1 alpha 1)
- ADAM17 (ADAM metallopeptidase domain 17)
- WAC (WW domain containing adaptor with coiled-coil)
- ARL5B (ARF like GTPase 5B)
- ATP13A3 (ATPase 13A3)
- HNRNPC (heterogeneous nuclear ribonucleoprotein C)
- WDR43 (WD repeat domain 43)
- SHB (SH2 domain containing adaptor protein B)
- AKT3 (AKT serine/threonine kinase 3)
- MCL1 (MCL1 apoptosis regulator, BCL2 family member)
- UBA6 (ubiquitin like modifier activating enzyme 6)
- PABPC1 (poly(A) binding protein cytoplasmic 1)
- PPFIBP1 (PPFIB scaffold protein 1)
- ANO6 (anoctamin 6)
- STC1 (stanniocalcin 1)
- HNRNPA2B1 (heterogeneous nuclear ribonucleoprotein A2/B1)
- MACF1 (microtubule actin crosslinking factor 1)
- EREG (epiregulin)
- USP9X (ubiquitin specific peptidase 9 X-linked)
- EIF4G2 (eukaryotic translation initiation factor 4 gamma 2)
- TFG (trafficking from ER to golgi regulator)
- PITPNC1 (phosphatidylinositol transfer protein cytoplasmic 1)
- CORO1C (coronin 1C)
- DOCK5 (dedicator of cytokinesis 5)
- DENND4A (DENN domain containing 4A)
- SERPINE1 (serpin family E member 1)
- LUC7L3 (LUC7 like 3 pre-mRNA splicing factor)
- RBPJ (recombination signal binding protein for immunoglobulin kappa J region)
- USP3 (ubiquitin specific peptidase 3)
- ERRFI1 (ERBB receptor feedback inhibitor 1)
- APP (amyloid beta precursor protein)
- LAMC1 (laminin subunit gamma 1)
- TPM3 (tropomyosin 3)
- KMT2C (lysine methyltransferase 2C)
- LAMC2 (laminin subunit gamma 2)
- MYO1B (myosin IB)
- HUWE1 (HECT, UBA and WWE domain containing E3 ubiquitin protein ligase 1)

Decreased expression (100):
GAPDH, TMSB10, ACTG1, FTL, VIM, MT2A, RPLP1, RPS19, S100A6, RPS16, MT1X, RPS6, RPL23, TPT1, RPS24, RPL12, EIF1, HSPA5, S100A10, RPS8, RPL19, RPLP0, IGFBP4, RPS27A, EFNA5,
PTMA, RPL35A, RPLP2, RPL32, RPL13A, RPL26, PAPPA, RPL8, PFN1, LOC112694756, RPL28, RPL37A, RPS11, RPL31, TKT, RPL34, KRT81, RPS14, RPL27A, RPS4X, VDAC1, RPL36A, RPL30, BASP1, RPS13,
COXFA4L3, RPS5, RPL38, RPL9, RPS29, HMGA1, RPS12, RPS23, LMNA, RPS3, RPL18, RPS17, RPS21, HSP90B1, RPL37, UBC, RPL39, AKR1C2, KLF6, TXNRD1, RACK1, RPL36, SLC25A5, ARL6IP1, PNRC1,
ZSWIM6, LDHA, EHBP1, NDRG1, PKM, ZBTB20, GNAS, RPL35, RPS25, RPL27, RPL11, SCD, EIF4A1, NME2, RPS27, RPL5, MARCKS, CD55, ASTN2, PGK1, MORF4L2, FBXL2, KHDRBS1, SQSTM1, RPL7A
